Organism: Homo sapiens
Source: Harmonizome dataset Sci-Plex Drug Perturbation Signatures
Set type: drug perturbation
Association: gene-drug perturbation associations by differential expression of gene following drug perturbation
Measurement: gene expression by RNA-seq

Increased expression (500):
SCD, MUSK, FTL, SQSTM1, CA12, KRT81, AKR1C2, FADS2, AKR1B10, UBL4A, DHCR7, HMGCS1, NQO1, FTH1, RPLP1, CTSD, CLU, ALDH3A1, SQLE, FASN, SLC7A5, ANKRD11, MAP1B, RPS2, ENO1,
PHGDH, ELOVL6, PKM, IMMP2L, TKT, SLC7A11, AKR1C1, AKR1C3, PCDHB16, TXNRD1, HSP90AA1, GCLM, RPL13A, FDFT1, RPS6, GAPDH, CEACAM6, LOC112694756, ABTB3, CXXC1, CLIP1, RPS16, FDPS, CALR, CLTC,
RPL15, RPS19, SLC1A5, GCLC, CYB5B, KRT19, SFTPA2, THSD7A, SLC38A1, ACACA, TRAM1, KRT8, MARCKS, VPS53, LRP8, RPLP0, AHNAK2, SPTBN1, CENPP, RAB10, SLC2A6, HADHA, RPL30, INSIG1, RPS5,
LDHB, RPS3, NRIP1, S100A6, LRP10, LPP, DST, KRT7, SYNE2, RDH11, MRPL13, EIF3H, BPTF, RFX7, PRRC2C, HSD17B14, SLC12A2, TPI1, IDH1, GSTP1, PRXL2A, RPL18, CALD1, EPB41, KLHL5,
LRP6, PLEC, YWHAB, MVD, VPS13C, RPS29, AREG, FLNA, ZFP36L2, TSKU, ZBTB38, MYO9A, RPS8, KPNB1, RPL28, AFTPH, RORA, PABPC1, KANTR, SLTM, BRI3BP, DHCR24, INHBB, RNF103-CHMP3, ACSS2,
RPL35, RNF149, FLNB, RPS9, UBB, NPEPPS, MRPS34, EPB41L4A, DSPP, ZEB1, CD63, ASXL2, ZDHHC9, GPX2, RPL32, NUFIP2, HERC2, RPL7, PSEN1, BRCA1, NPC2, CLCN7, TMEM97, UBTF, SOX9,
UBE2H, RPL3, TSC1, NARS1, IGF2R, CALM1, LPIN1, HEXA, PLS3, FAT1, KMT2A, SYT1, RACK1, SOAT2, HSPB1, SREBF2, UTRN, FLVCR1, TXN2, PARP4, PARD3, EXOC4, DPY19L1, KATNBL1, NAP1L1,
LMNA, LDLR, MKI67, EXOSC6, LRIF1, ESYT2, CDR2, EEF2, MBTPS1, JADE2, MLXIP, SKIC3, LCOR, RPL23, SNRPA, NUCB1, RPS27A, ROCK2, FOXRED2, PHF14, PFN1, LMBR1, SEPHS2, CD59, ECI1,
RPL27A, GSR, CHD4, HCFC1, ZC3HAV1, PDLIM5, CBR1, PICALM, MLPH, PRPF40A, TMEM156, RBCK1, UVRAG, TRIB3, NRF1, RPL12, RPL7A, PTMS, RPL4, MMAB, TLN1, G3BP1, UQCRC2, DYNC1LI2, HMGCR,
RPS14, PRSS23, NUDT19, LTAP1, FRMD5, RAI1, PTPRJ, SERINC3, RPL31, CAMK2D, WDPCP, ABHD2, CAPN1, GFPT1, EPB41L1, DIS3L, H1-10, AAK1, RPL19, IDI1, LARS1, CORO1B, CDC42, ELOB, OSBPL9,
FMNL2, CMTM6, KHSRP, TRNP1, ITM2B, MRRF, USP9X, BLVRB, ASAH1, VOPP1, SHC1, RAB3B, RUVBL1, PKP4, GALNT1, LRPAP1, DMXL2, MSMO1, ENSA, ATG9A, CEP192, DNAJC11, RPL34, PAXBP1, PTPN3,
TTC3, SLC3A2, PHF12, KAT6B, TMSB10, SCARB1, YBX3, TMEM230, RPL11, RPS21, STAT1, MGST1, MEF2D, MYO1B, SF3B1, ELF3, CCDC112, CSNK1D, CRTAP, COX6A1, CLCN5, PLP2, IARS1, PIGT, BFAR,
FBXO22, HKDC1, SH2D4A, COX7A2, ADD1, VAT1, RABGAP1, ADIPOR2, AVL9, CYRIB, WDFY1, TCF7L1, NPC1, CENPF, VPS35L, CFDP1, EYA4, ATG10, GPATCH2, MLLT10, CHD6, GPAA1, TARS1, TBC1D16, HLA-E,
ERICH1, ERCC6L2, PHB2, TPM3, NAMPT, RHEB, LDLRAD4, TTC19, SOX12, RPS23, MAN2A1, ELOVL5, FGD4, ZFHX3, RAB7A, ATP6V0A1, WDR13, SND1, PTPRA, SC5D, KRR1, XYLB, UBC, ARHGEF9, MEGF9,
FAM177A1, RPSA, MVP, DOCK7, GFOD1, TRIML2, ENOSF1, BTN3A3, HEXB, TMBIM6, MTMR14, NBEA, IRS2, FCHSD2, MORF4L2, STAT5B, DBI, CPPED1, PAK4, YARS1, BSG, KDELR1, G6PC3, KLHL36, PTPN1,
COPG2, SUPT3H, STIM1, GEN1, FXYD5, CMTM8, UCHL1, KIAA1958, RBM33, CYP4F3, IRF3, EPS15L1, HSP90AB1, RAB26, DCTN1, KIF20B, RPLP2, SIGMAR1, CEP89, COX4I1, NOP14, RAD21, SYTL2, TUBGCP2, TM7SF2,
RAB33B, RPL8, SHB, KIF3A, ECH1, CCDC6, DHRS3, SET, PTPRG, EIF3K, LRRC23, TACC1, PSMA4, SEPTIN11, MISO1, UBE2Z, RNF115, NAP1L4, NR2F2, NDUFB2, ABHD12, MSH2, SLC35F6, ATRX, ABCA7,
ABHD17B, ERP29, AKAP10, RSL24D1, ACYP2, ZNF586, MTCL2, RCN1, AFG3L2, CYB5R3, SNX2, FANCC, CHD1, GALK2, CEBPZ, IRF2BP2, HPGD, SERGEF, CTSA, TMED3, HMGXB3, WDR7, ANKS1B, PARD3B, FBXW8,
KRIT1, TXNDC9, DYNLL1, PGAP6, EEF1A1, MBD4, DIAPH2, COL27A1, DNM3, CYP20A1, KRCC1, TNPO3, CEP55, TMEM18, RAB29, SLC6A6, SCAF11, COG8, CHD3, TULP4, ELP6, SORT1, DNAJC5, OSTM1, SHTN1,
GALNS, MNT, UPF3A, PNMA2, PIEZO1, ORAI2, FKBP3, QARS1, RB1CC1, EPHX1, ARRB1, HDAC2, VPS26A, RPL37A, SUPT5H, TOP2B, AP3S2, MUC13, MCM6, SWAP70, ADCY5, ITGAV, SLC25A5, CDC42BPB, SERP1

Decreased expression (500):
PDE4D, ABCC3, MYO1E, CUX1, SIPA1L3, ALDH1A1, EHBP1, DCBLD2, MCU, CYP24A1, NCOA3, PRKCA, PDE10A, WWOX, KYNU, LPGAT1, TEAD1, CMIP, EIF4G3, DENND5B, NF1, IGF1R, CNTNAP3B, NRG1, MTUS1,
JMJD1C, ARHGAP26, PCDH9, MACF1, NPAS2, GPC6, USP34, PDE8A, UGDH, FN1, TTC28, EFNA5, SLC39A11, BCAS3, MKLN1, NFIA, DOCK5, GLG1, RHPN2, CNTN1, PTGR1, SSH2, PPIB, WAC, GPCPD1,
RNF145, PTPRM, CEMIP2, PON2, NFAT5, ATP2A2, PBX1, FILIP1, PPARG, MYO10, SIK3, DAPK1, ZSWIM6, ACTN4, RBFOX3, TOP2A, TCF12, GRAMD1A, XPO1, WWC1, PMEPA1, BIRC6, PDE7B, PTK2, ARHGEF28,
CLASP2, AKAP13, LLGL2, SHANK2, EXOC6B, NOL10, NEDD4, TNPO1, NAA25, FOXP1, EVA1C, PLCB1, TNRC6B, VTI1A, CSGALNACT1, NSD2, GRAMD1B, CSNK2A2, TBC1D5, THSD4, PHLPP1, TAOK3, PROC, SLC23A1, CD151,
CPSF6, IGF2BP3, FRMD3, CRK, VMP1, RDX, RNF213, ROBO1, TPR, VEZT, ANK3, SMYD3, TMTC2, THOC2, OPHN1, ANXA4, PLEKHA6, SCAF8, ID1, FNDC3B, ZMYND8, CLIP2, SMOX, TACC2, CDC27,
FAM107B, AGFG1, ARHGAP12, ARIH1, ST6GAL2, RBPMS, R3HDM1, METTL16, UBE3C, KIFC3, COL5A2, MAP7, SRSF4, HECTD1, PM20D1, FAF2, SLC38A2, THRB, SEMA3C, PDE3A, MRTFB, GOLM2, SMAD3, TMEM164, ABCC2,
GALNT15, SP3, BCL2L1, STRN3, DNAJC7, DDX46, HM13, MAP3K14, GCNT2, ADAM10, VPS54, ITGB1, AGO2, GPATCH8, YWHAE, ARID4B, GMDS, NEBL, KDM6A, NR6A1, PRKDC, ZNF609, GABRB3, GSK3B, INTS2,
RTN3, GTF2IRD1, MARK3, SPIDR, SAMD4B, MAPKAP1, ELL2, GATAD2B, PTCD3, STK24, PPP3CA, ATE1, FOXN2, PDE4B, RFWD3, NUMB, DUSP16, KDM2A, RALGAPA1, S100A10, GPRC5A, ZSWIM5, NCOR2, SRPK1, ANKIB1,
TFCP2, SYMPK, MYCBP2, LIN9, SLC25A2, TENT2, ARHGEF11, NCEH1, PIK3C2A, SDCCAG8, ZNRF3, CD44, TUFM, ACBD6, APP, ERC1, ABL1, RICTOR, DSCAM, SRGAP1, PCNX2, RBM39, DENND4A, RNF111, TCERG1,
IGSF11, FAM13B, YAP1, PTPN4, CST3, FRAS1, LEO1, NSMCE2, NEDD9, SPNS1, EPS8, QKI, RANBP17, HSPA5, BICC1, PAPPA, SNRNP70, EHD2, SETDB1, ABCC1, KIAA1671, PHF21A, UBE2G1, RNF19A, ITGB4,
STXBP4, ADD3, CDK13, ADGRL2, MUC5B, CHST11, SCARA5, SENP6, SCFD1, AP3B1, RPN1, MPRIP, PACS1, HERC4, CREBBP, CCT4, ADPGK, WDFY2, SOS1, NCOA1, STK39, WSB1, NECTIN2, PLEKHH2, MORF4L1,
TUBD1, CCNI, UBE2O, FAM13A, USP53, MAML3, TSR1, MYOF, NOTCH3, MAP4, PTPRF, NUDC, TM4SF4, RAPGEF1, UBE2E2, PCLO, ENAH, MLLT3, SYNGAP1, TAF15, ERRFI1, NSD1, MALT1, RASAL2, GNAQ,
EPAS1, ARL15, MICAL2, AXL, TP63, CTBP2, HDLBP, SRC, BTAF1, LRP11, SMURF1, PLPP1, CDK17, RCOR1, BMPR1B, CDKL5, GGA2, PRKCE, PIK3CB, MSN, WAPL, MAPK9, TNRC18, ZBTB20, USP15,
DGKD, RRN3, PPP4R3A, MBNL2, GDI2, AGR2, CASTOR2, BAIAP2L1, DNAJC1, NDUFAF6, HNF1A, MSI2, SLC4A7, SMIM44, PAFAH1B1, FAM193A, BMP6, LRCH1, AATF, PLOD1, TRAF3, ASH1L, TNFRSF10B, BASP1, ADGRG6,
DGUOK, CADM1, DTNB, ATL2, PROCR, CCDC88A, PDE7A, APTX, UBAP2, TGFBR2, NAV3, RGS3, PDE1C, KANSL1, RHOBTB1, TMEM245, MED13L, TNFRSF1A, PLA2G4A, SMCHD1, BAZ2B, DYRK1A, CXorf38, ZFC3H1, DLGAP3,
HDAC8, ATP11B, ZBTB4, PRKCSH, DPYSL2, SH3KBP1, KLHL22, NTMT1, PSMC4, FCGBP, KIDINS220, MRTFA, TNS3, RRAS2, HGSNAT, WDR44, ANXA2, HNRNPL, SCFD2, PSMD14, ZMAT4, TRAM2, NUMA1, ITGA3, SH3RF2,
TGFB2, UBXN2A, TOP3A, NT5C3A, ZCCHC10, PPP2CB, SERBP1, GALNT2, G3BP2, HOMER2, MYO18A, MIDEAS, MIS18BP1, LY6E, TAF1, SIDT1, MAP3K2, WWP1, STOX2, SLC35F3, SF1, MAGT1, PRPF8, SYNRG, SNRNP200,
RPS13, ADGRA3, CDC73, OGT, PCNT, ARMC9, RARB, SRRM1, NBEAL1, TANGO6, MAGI3, EIF5AL1, CBL, LYPLA1, LINGO2, MSH3, CAAP1, P4HB, SGCD, ALDH3A2, PTPN12, AUP1, TMCC1, SPACA6, DHDDS,
PCNX1, TUBA1C, CCT5, ITFG1, DDB1, PHC3, FGG, TTC17, DHX57, SPATA17, FAF1, FANCI, HNRNPR, USP36, TUT4, SNX4, RNF138, XXYLT1, KCNT2, EXT1, MPHOSPH9, NEMF, TBX18, ARF4, CRIM1,
TSEN2, CNKSR3, BRAF, HOOK3, FAM168A, MAP4K5, FOSL1, KIF16B, SBNO1, WIPF2, PDXDC1, METTL15, PPM1D, PRICKLE2, PTPRK, CEP112, BAZ1A, CPEB4, TCOF1, ZFAND6, TPM4, EPC1, TATDN1, SETD2, RTTN

Gene set: A549_NVP-BSK805 2HCl_10µM_24h
NVP-BSK805 2HCl 10µM perturbation in A549 cell line at 24h timepoint (Sci-Plex)
